Gene list: Farnesylthioacetic-Acid
Species: Homo sapiens
Database: Enrichr library LINCS L1000 Chem Pert Consensus Sigs
Set type: genes differentially expressed after treatment with a drug or compound
Resource: https://maayanlab.cloud/sigcom-lincs/#/Download

Up-regulated or higher (241):
ABCA8, ACTB, ADD3, ADIRF, AGRN, AK4, AKR1C3, ALCAM, ALDOA, AMIGO2, ANPEP, ANXA1, ANXA5, APOBEC3B, APPL2, AQP1, ARMCX3, ARMCX6, ARPC1B, ASPH, ATP6V1C1, AXL, B3GALNT1, BACE2, BAMBI,
BEX3, BHLHE41, BICC1, BST2, C2CD5, CAMK2N1, CAPRIN2, CCDC86, CCNL2, CDC14B, CDC20, CDC25B, CDH11, CDR2L, CETN3, CIDEC, CILP, CKS2, CLTC, CLU, CNPY3, CNTN1, COG2, COL6A1, CPNE1,
CRYAB, CXCL12, DAB2, DDX21, DEPP1, DHRS2, DIRAS3, DKK1, DLC1, DMTF1, DNAJA3, DOCK1, EFHD1, ELOVL1, F3, FADS3, FAH, FAM120A, FASN, FCHO1, FEZ2, FSTL1, G0S2, GALNT10, GALNT6,
GBE1, GFAP, GLIPR1, GOLGA8A, GRAMD2B, GSTM3, HAVCR1, HECTD3, HLTF, HMBOX1, HNRNPH1, HNRNPU, HOXC6, HSPA8, IFITM1, IGFBP4, IL6ST, IPO13, ITPKB, JPT1, KDELR3, KDM5C, KLK6, KPNA2, KRT14,
KRT19, KRT7, KRT8, LAMC1, LAMP5, LAPTM4B, LEPROT, LGALS1, LGALS3, LOXL1, LOXL2, LPAR1, LRRN3, LSM5, LYPD1, LYPLA1, MAMLD1, MATN2, MBP, MICAL2, MINDY1, MMD, MRPL58, MT2A, MXRA8,
MYBL1, MYO5C, MYOF, MYRF, NAT1, NBN, NBPF10, NDRG4, NID2, NKTR, NME1, NNMT, NOTCH2NLA, NPDC1, NPM1, NPR3, NQO1, NRIP3, NTRK2, NUP210, NUP85, OMG, OXA1L, OXTR, P4HTM,
PAQR6, PDCD4, PDGFD, PDGFRA, PF4, PGGHG, PIK3C2B, PILRB, PIP4K2A, PLAAT3, PLIN1, PLIN2, PLP1, PMP2, POLR2K, PON2, PPBP, PPOX, PRRG1, PTGDS, PTX3, RAD51C, RAD54B, RASSF2, RBM39,
RBM47, RBP1, RCN1, RFTN1, RGS13, RGS4, RHOBTB3, RIDA, RNF19A, RTL8C, S100A10, S100A11, S100B, SCG5, SEC61G, SEMA5A, SH3BP5, SIM2, SIRT3, SLC25A37, SLC26A2, SLC39A4, SMAD3, SMC1A, SMOX,
SOX10, SPON1, SRC, SRM, SRPX2, SRSF1, STC2, STT3A, STXBP2, SULT1C2, TEX10, TFPI2, TFRC, TNS3, TPBG, TPM4, TRAM1, TRIM22, TSEN2, TSPAN5, TST, TTC39A, TTYH1, UBA1, UBR5,
UCHL1, UCP2, UROD, VCL, VTCN1, WSB1, XK, XPNPEP1, YWHAZ, ZCCHC24, ZDHHC14, ZEB1, ZMIZ1, ZNF117, ZNF160, ZNF706

Down-regulated or lower (245):
EIF1AY, SCGB1A1, SORBS2, KRT15, S100A7, GLUL, TGFA, LTF, AGR2, ELOVL4, HYAL1, POLR1D, ETS2, SLC6A8, SRD5A1, SLC6A15, EGFL6, MB, HAT1, HERPUD1, IFT57, SCD5, GNA14, USP18, HEXA,
ACTA1, DMD, FCGR2B, ATF3, WFDC1, NFE2L3, CYP1B1, MYH11, WFDC2, KMO, RARRES2, COXFA4L2, LCN2, CYTIP, EXT1, PIPOX, TMEM123, ARL5A, FOLR1, DES, SQLE, PRAME, AQP3, CCN2, CDHR1,
DNAJB9, CD27, F5, SELENBP1, ZBED1, LMOD1, HMGCS1, SH3BP4, CD200, AZGP1, S100A14, TUBB2A, FZD5, NLGN4Y, INSIG1, CD93, KRT13, CALB1, EPHA3, LCK, CRYM, KRT6A, RBPJ, SPINK5, IL1RN,
NQO2, ISL1, CASQ2, IER5, SIK1, NR4A1, CRYBG1, NELL2, EFNA1, RPS4Y1, SLPI, IGFBP2, SDC1, ASPN, SCNN1A, OLFM1, NVL, MSMO1, GRIA2, SATB2, SLC6A14, BPHL, ELP1, HSPA6, FGL2,
MPZL2, CD55, JUNB, S100A9, FXYD6, SYPL1, POLR2I, PCOLCE2, GSTA1, RALGDS, KYNU, ADH1B, LGR5, NR4A2, DEFA4, NGRN, ITGAM, PLN, PTGER4, GSTP1, ITGA8, MYOT, TGM2, LAMP3, AKR1B10,
MAIP1, COX7A1, MMP12, TSPAN9, CEACAM6, SERPINF1, CYP2A6, CCDC59, TTN, TOX3, ALDH3A2, FOSB, CDC42EP3, PAH, UBQLN2, NEFM, TGFBI, DEGS1, FGF13, STK26, PYCARD, DCN, ABCG1, S100P, PPP1R15A,
DUSP14, CXCL5, AUTS2, TMEM158, STC1, FHL2, SINHCAF, GNA15, ABCB6, NXN, ACTG2, KIF5B, COBL, DDX3Y, ZCCHC8, HSD17B6, KIAA0930, PRUNE2, KLF4, SORD, TNNC2, DLX2, ORM1, SFTPD, SFTPB,
CXCL11, FAM184A, FMOD, GPR87, SNAI2, ORC1, ALDH3A1, CXCL1, CXCL8, ALOX5, FXYD3, CCL20, ROBO1, TLK2, SMPX, CNN1, ATP2C1, CRISP3, FGG, TACSTD2, FRZB, RGCC, DPM3, TOR1AIP1, OSBPL10,
POSTN, CEACAM5, SLC61A1, CEACAM1, LYPD3, PDLIM3, S100A8, TMPRSS3, ST13, RTN1, CADM1, ZIC3, NEU1, MREG, ABCF1, HBB, NAMPT, ANG, PLA2G2A, TNFSF10, NPTN, CEMIP2, BCHE, KDM5D, BRD2,
CSTA, ACTC1, USP9Y, MSMB, CFAP20, MMP9, TFF3, COX17, CSRP2, DCLK1, UVRAG, CP, CCR2, TMEM45A, IGF2BP3, LPAR6, WEE1, FLNA, TSPAN8, TPPP3
